Set: CPC017 HEPG2 6H-cyclosporin a-10.0
Species: Homo sapiens
Database: Enrichr library LINCS L1000 Chem Pert
Set type: genes differentially expressed after treatment with a drug or compound
Resource: https://clue.io/

Up-regulated or higher (57):
- NR2F6 (nuclear receptor subfamily 2 group F member 6)
- CYP51A1 (cytochrome P450 family 51 subfamily A member 1)
- SQOR (sulfide quinone oxidoreductase)
- TCF3 (transcription factor 3)
- EPN2 (epsin 2)
- GUK1 (guanylate kinase 1)
- DOCK6 (dedicator of cytokinesis 6)
- ZNF821 (zinc finger protein 821)
- CTRB2 (chymotrypsinogen B2)
- DNTTIP2 (deoxynucleotidyltransferase terminal interacting protein 2)
- AFF1 (ALF transcription elongation factor 1)
- MBNL1 (muscleblind like splicing regulator 1)
- KAT8 (lysine acetyltransferase 8)
- PMP22 (peripheral myelin protein 22)
- EPS8 (EGFR pathway substrate 8, signaling adaptor)
- ZNF862 (zinc finger protein 862)
- LOC100499177
- CCNB1 (cyclin B1)
- SASH3 (SAM and SH3 domain containing 3)
- HCG4B (HLA complex group 4B)
- PGGT1B (protein geranylgeranyltransferase type I subunit beta)
- PDGFRL (platelet derived growth factor receptor like)
- PNLIPRP2 (pancreatic lipase related protein 2 (gene/pseudogene))
- OGT (O-linked N-acetylglucosamine (GlcNAc) transferase)
- PMPCA (peptidase, mitochondrial processing subunit alpha)
- SSBP2 (single stranded DNA binding protein 2)
- ITGB3 (integrin subunit beta 3)
- APBA1 (amyloid beta precursor protein binding family A member 1)
- FPGS (folylpolyglutamate synthase)
- COL4A3 (collagen type IV alpha 3 chain)
- AK2 (adenylate kinase 2)
- ISYNA1 (inositol-3-phosphate synthase 1)
- ARIH1 (ariadne RBR E3 ubiquitin protein ligase 1)
- EIF4B (eukaryotic translation initiation factor 4B)
- C5 (complement C5)
- STX1A (syntaxin 1A)
- RPA2 (replication protein A2)
- PGGHG (protein-glucosylgalactosylhydroxylysine glucosidase)
- ENSA (endosulfine alpha)
- ERVMER34-1 (endogenous retrovirus group MER34 member 1, envelope)
- NPBWR2 (neuropeptides B and W receptor 2)
- MMP1 (matrix metallopeptidase 1)
- ERG (ETS transcription factor ERG)
- ATXN2L (ataxin 2 like)
- CLN5 (CLN5 lysosomal BMP synthase)
- ARHGEF3 (Rho guanine nucleotide exchange factor 3)
- DHX9 (DExH-box helicase 9)
- ST3GAL6 (ST3 beta-galactoside alpha-2,3-sialyltransferase 6)
- C1orf35 (chromosome 1 open reading frame 35)
- AAK1 (AP2 associated kinase 1)
- ASB4 (ankyrin repeat and SOCS box containing 4)
- RARB (retinoic acid receptor beta)
- BMP10 (bone morphogenetic protein 10)
- SLC14A2 (solute carrier family 14 member 2)
- FRS3 (fibroblast growth factor receptor substrate 3)
- GHITM (growth hormone inducible transmembrane protein)
- RBMS1 (RNA binding motif single stranded interacting protein 1)

Down-regulated or lower (26):
ABHD6, ACKR4, ADCY2, ADD3, ALDOC, ARAP2, BCKDHB, CALU, CD3G, CLINT1, COIL, DSP, ECPAS, ELK4, FN1, HNF4A, IGFBP1, IL6ST, KIAA0319L, LSM14A, NPRL3, NTRK2, POU4F2, SBSPON, TBC1D16,
TCEA2
